CHD1 KD 22RV1 HUMAN GSE84610 RNASEQ
Homo sapiens, Enrichr library TF Perturbations Followed by Expression

Study: GSE84610
Set type: genes differentially expressed after knockdown, knockout, mutation or overexpression of the named gene
Resource: http://www.ncbi.nlm.nih.gov/geo/

Up-regulated or higher (257):
ANKRD30BL, ACTG1, SMARCD2, H2AC11, H1-5, SND1, SLC35B2, FLNA, RPL23A, H3C14, ARF1, NFIX, H1-10, HSP90AB1, ERGIC1, MTRNR2L8, ZNF354B, SLC25A3, H2BC21, AHNAK, H2AC17, HNRNPUL1, MYO1E, DPP7, SLC25A6,
RPL13A, NXF2, RPL7A, UBC, CCND1, PTBP1, RPL18A, HSPA1B, PSMB4, PRRC2A, NRSN1, PRDX2, LRRC8A, MDH2, RAB1B, MLF2, PHGDH, H1-4, ARPC1A, IQSEC2, LMNB2, PARP1, H2AC19, H3C13, H2AC13,
PPP1CA, VGF, RPL8, TUBB3, ADAM15, RPS6, FTL, SERF2, ARID1A, NUMA1, EIF3I, TPI1, PTCH2, RPSA, TUFM, RAN, UBA1, GPX4, PLCG2, EEF1A2, ALDOA, CLU, METRN, FKBP4, RPL27A,
MT-CO2, RNF187, ARF5, RPL35, TUBB4B, MLPH, PGAM5, EEF2, SEC16A, USP22, TRIM28, EIF4A2, TMBIM6, PMEPA1, ENO1, GCN1, APH1A, RPL29, TMSB10, RPS8, H4C14, RPLP0, SREBF2, PTPRA, CS,
RPS26, LMNA, PPEF2, RSL24D1, P4HB, SUMF2, NDUFS2, PLEC, COX8A, ACACA, DPYSL2, HNRNPA1, CALM3, EIF3B, ATP5F1B, SLC4A2, ZFHX3, SACK1A, RPS20, RPS2, H2BC26, ATP1A1, CTTN, RPN2, OAZ1,
RPS19, PFN1, RPS10, CBX5, ID1, TUBB2A, USP5, H3C2, GAPDH, S100A9, DAG1, ACTB, EIF4A1, AKT1, RPS18, RPS13, UQCRC1, ECHS1, CDK4, HSPA5, DYNC1H1, AP2M1, PEBP1, MAZ, RPS25,
TUBA1B, DAZAP1, MTRNR2L1, NONO, TRAF7, RACK1, NOP53, UBR4, NDUFV1, FLNB, KRT19, IMPDH2, RPL41, MCM5, RPL36, RPL12, EEF1D, MT-CO3, EIF3CL, PPP2R1A, MLEC, SACK1H, H2BC12, UBB, GANAB,
NUP210, RPL27, DAZAP2, BSG, PRPF8, H3C10, MCM7, RPL11, HIPK2, CYC1, PPIA, RPL32, MT-ND4, RPS15, ESYT1, RPS11, RPL15, H3C3, TUBA1C, MDK, CTDSP2, KRT8, SLC22A5, ILF3, RPL19,
RPS28, AHCY, PTMA, SCRIB, CAPNS1, PTMS, HDLBP, ATP5MC2, CKB, RPS4X, EIF5A, ATP2A2, BAZ2A, ADAR, APLP2, HDAC1, H2BC18, EIF4G1, RPLP1, H4C4, H1-2, KRT18, SLC1A5, RPS5, SNRPB,
SLC3A2, H2BC4, UNC13B, RBM15B, CYFIP1, SRPRA, SLAIN1, H3C15, EEF1G, SREBF1, SHMT2, RPLP2, BLTP2, HYOU1, MT-CO1, RPL18, RPL6, SOX4, PDIA4, SLC7A5, CFL1, JUND, RPS14, HNRNPL, PKM,
RPL23AP42, H2AC18, PPIB, VARS1, PRPF19, BAG6, CHMP1A

Down-regulated or lower (343):
ACTR2, ACTR3, AFF4, AGL, AKAP9, ALCAM, ALG10B, AMD1, ANKRD17, AP1G1, APPL1, ARFGEF3, ARHGAP5, ARID4B, ARIH1, ARL5B, ARL6IP1, ARPP19, ASPH, ASPM, ATAD1, ATAD2, ATM, ATP13A3, ATP2B1,
ATRX, ATXN7L3B, AZIN1, B2M, BCLAF1, BPNT2, BRCA1, BRWD1, BTAF1, BTF3L4, BZW1, CALD1, CALM2, CAND1, CANX, CAPZA2, CASP8AP2, CBX3, CCNT1, CCT2, CCT8, CD164, CD2AP, CD46, CDC73,
CEBPZ, CENPCP1, CENPE, CENPF, CGGBP1, CHMP2B, CHPT1, CLGN, CLIC4, CLTC, CNIH1, CNOT7, COXFA4, CSE1L, CSNK1A1, CUL5, CYCS, CYP51A1, DDX17, DDX21, DEK, DENND4A, DEPDC1, DNAJB14, DNAJC10,
DNAJC13, DPY19L4, DSEL, DYNC2H1, ECT2, EDEM3, EEA1, EEF1A1, EIF1AX, EIF3E, EIF4B, ELMOD2, ELOVL5, ENAH, EPRS1, ERBIN, ERGIC2, ESCO2, ETNK1, FAM111B, FAM3C, FCHO2, FOLH1, FUBP1, FZD9,
GALNT1, GALNT18, GFM1, GFPT1, GHITM, GLO1, GMFB, GMPS, GNS, GUCY1A2, H4C3, HACD2, HADHA, HELLS, HINT3, HLTF, HMGB1, HMGB2, HMGCS1, HNRNPC, HNRNPH1, HNRNPR, HNRNPU, HOMER2, HSD17B11,
HSP90AA1, HSP90B1, HSPA13, HSPD1, HYCC1, IDI1, IL6, IL6ST, INTS6, IPO7, ITGB1, KIF5B, KLHDC2, KNL1, KNTC1, LBR, LDHB, LIMCH1, LIN7A, LIN7C, LMBRD2, LPGAT1, LRPPRC, LRRC58, LYPLA1,
MAGT1, MAL2, MAN1A2, MAN2A1, MATR3, MBNL1, MCCC2, MDH1, MIB1, MIPOL1, MMP16, MOB4, MPV17L, MRPL42, MSH2, MSMO1, MT-ND2, MT-ND4L, MTHFD2, MTRNR2L10, MTRNR2L11, MTRNR2L12, N4BP2L2, NAA50, NAMPT,
NAP1L1, NARS1, NCAPG, NCKAP1, NDUFA5, NDUFS1, NHLRC2, NPM1, NUCKS1, NUFIP2, ORC4, OSBPL8, OXR1, PAICS, PANK3, PAPOLA, PAWR, PBK, PCSK5, PEG10, PERP, PGRMC1, PHF14, PHF20L1, PHIP,
PHTF2, PJA2, PKN2, PLLP, PPIP5K2, PPM1A, PPP1CB, PPP1CC, PPP3CA, PPP4R3B, PRDX1, PRELID3B, PRKAA1, PRPF40A, PRRC1, PSMA2, PSMC6, PSME4, PTBP3, PTGES3, PTP4A1, PTPN18, PTPRB, PURB, PUS7L,
PYROXD1, RAD21, RAD50, RALGAPA1, RALGPS2, RBM39, RDH11, RDX, RICTOR, RIMBP3C, RO60, RPAP2, RPL10A, RPL21, RPL23, RPL26, RPL31, RPL5, RPL7, RPL9P8, RPS23, RPS27A, RPS3A, SCAMP1, SCOC,
SELENOI, SELENOT, SEPTIN7, SERINC1, SETX, SLC39A10, SLC44A1, SLITRK6, SMAD5, SMARCA5, SMC5, SMCHD1, SNX13, SNX14, SPCS3, SRP9, SRSF3, SRSF6, SSR1, STAG2, STEAP1, STEAP2, STT3A, STT3B, SUB1,
SUMO2, SVIP, SYT4, TAF1D, TAOK1, TARS1, TAX1BP1, TBL1XR1, TCP1, TFRC, THAP5, TIA1, TM9SF3, TMCO1, TMED2, TMED5, TMED7, TMEFF2, TMEM106B, TMEM38B, TMPO, TNPO1, TOP2A, TOP2B, TPR,
TPT1, TRPM7, TWF1, TXN, U2SURP, UBA6, UBE2D3, UBE2E3, UBE3A, UHMK1, URI1, USP25, USP34, USP9X, VBP1, VPS13A, WDR36, WDR74, XPO1, XRCC5, YWHAZ, ZBTB10, ZBTB20, ZBTB41, ZC3H11A,
ZDBF2, ZDHHC2, ZDHHC20, ZFAND1, ZFAND5, ZMYM4, ZNF117, ZNF121, ZNF207, ZNF24, ZNF33A, ZNF638, ZNF664, ZNF678, ZNF680, ZNF770, ZNF91, ZPR1
